Gene list: Nutritional Supplement Older Subject GSE130722 1
Species: Homo sapiens
Database: Enrichr library RNAseq Automatic GEO Signatures Human
Study: GSE130722
Set type: genes differentially expressed between conditions of a GEO RNA-seq study

Up-regulated or higher (250):
PCED1A, MYO15A, NRK, MSR1, TGIF2, STX16-NPEPL1, FAM20A, COL24A1, NOTCH2, TRRAP, GLIPR1, H2BC4, ABLIM3, SLC7A6, BMP2K, NASP, PLAGL1, NAB1, CHST14, SGCE, CHRNA1, FAM193B, IRF2BPL, CHADL, CAPN6,
RNF145, MPEG1, PTPN2, AMPH, SESN3, RCOR1, CHAD, CIC, MACIR, TNFRSF1A, KDM5B, SAMD4B, CBLB, INTU, JUNB, LZTS2, BACH2, FRMD8, WDR48, DDR1, TLR7, LIG1, ACAP3, PLEKHO2, BMPER,
PLD1, METRNL, MYOG, LTBP3, TNFRSF10B, TUFT1, CD28, IGSF1, VSIG4, TRIM45, KDM3A, NR4A2, KDM4C, FPR3, SAT1, NID1, MRPS31P5, ETV5, NAALAD2, DIP2A, KIFC2, IGF1R, AP2B1, CAPRIN2, EEIG1,
CCL2, CUL7, BIN3, FAM111A, EME2, PLEKHO1, CFAP44, ACOX3, CCNG2, PRMT2, S100A13, STK36, CAPZA1, ADAMTS15, NAB2, TRPM2, ERMAP, NIBAN3, OAF, NOG, RUNX1, UACA, MAN2B1, MSS51, CD163,
ZNF217, CHPF2, SMO, NXPH3, PGF, EYA4, C4A, ROBO3, DDX17, TBC1D2B, HEXA, TET3, APOE, SNED1, CES2, HECTD4, SYNGAP1, ITIH5, RNF19B, MORC2, SETD5, P3H1, RAG1, LY75-CD302, PDXDC2P,
CXCL16, TCTN2, FAM227A, UBTD2, VMP1, BCHE, EMC10, SRPX, SPATA6, HHIPL1, CCNB1, PBRM1, RFX3, PAN3, PLTP, RAB30, LAIR1, TDP1, NSMF, DLG2, ANKRD10, LAMC1, OLA1P3, TPX2, ARID1A,
CYTH2, CNDP1, CAAP1, RRAD, ANGPTL2, ZBED6, MYO1E, FBXL19, CTSK, ACVR1, CP, EFCAB7, C1QB, SMARCAL1, COL15A1, AGO3, COL6A3, CORO7, NCKAP5, KDM5C, PPP1R18, LUM, PLEKHH3, SLC12A2, RARA,
CILP, TMEM117, PKD1L1, MXRA8, CXXC5, IRF8, BMF, MYH8, ABCA6, FAT3, JMJD1C, SUSD1, ERF, KMT2B, EMILIN1, FAP, SCRG1, SELENOP, WDR90, IL10RA, SEMA6A, FSD1L, CSF1R, SCNN1D, TGIF2-RAB5IF,
APOL4, CD14, NFKBIZ, TBC1D12, PHLPP2, PTGDS, C1S, UTY, GUSB, FOXP2, MTMR9LP, ETS2, ABCD4, COL4A4, CMBL, CDK9, SP100, TET2, NLGN4Y, SCD5, LUC7L, ZBTB22, SPINT2, NAGLU, TMEM107,
ZSWIM8, TSPOAP1, BBLN, LBR, ATF6B, UNC80, WDR91, LRP4, KDM5D, SETD1B, CORO1C, MAN1C1, TTC39B, CLCN5, AKR1A1, CHRND, LSP1, COL4A3, MMP2, REL, NEDD4, ZFTA, PLCE1, TGIF1, SLC25A45

Down-regulated or lower (250):
TUBG1 MRPS30 PPARGC1A SELENOK PPP2R3A SFXN4 CRYAB CFL2 PLGRKT PDLIM5 EIF3K VCF2 COX7A2 PRAF2 FKBP2 EBAG9 DNAJC19 COA7 UBE2T PPP1R15A DNAJB2 CNNM4 MIMS1 RTN4IP1 TIMM50
TOMM70 NIPSNAP3B EXOSC7 TOMM6 TMEM120A MIGA2 CHCHD3 POLR2K GRPEL2 ANXA3 UBE2A PSMA4 KGD4 TMEM9B HMGCL LTBP4 KCND3 RNASEK ASF1A CDC42 ACOT13 MYOT AP4S1 UBE2V1 EBP
COX7B MTFR1 ZNF594 MTFP1 MRPL50 FAM162A CDC26 POLR3K PLIN5 MCU FASTKD5 CFAP61 PIN1 CYCS PHF5A ENDOD1 ARK2N ATP5MK NDUFS4 ISCA2 MRPL11 CPT1B MRPL34 XPO4 GGCT
EGLN1 MRPS31 MPC1 PAIP2B HSPE1 PXMP4 MTCH1 OSGEPL1 SMIM20 ANK1 NDUFA12 ACAT1 HSPA9 PPIL1 CWC15 ATP5PO COLQ DERL1 PEX2 HIGD1A GTPBP8 RPF1 TUBA4A NDUFB6 ASB18
ETFB LDAF1 MED9 POMP OXA1L TCP1 MTX2 LMBRD1 POLR1E THUMPD3 MRPL35 MMADHC COX8A COX5B TMEM230 SEC11A HSPB7 GDF10 IDI1 PSME3IP1 TSR2 SLIRP NDUFB5 ZNF106 RTCB
SBDS TPRKB TMX2 TAF9B MAPKAP1 RWDD1 SSBP1 FITM2 COQ3 HINT2 ZNF672 ANKRD2 HIKESHI PPP1R1C MRPL21 TRAK1 MYOM3 LCMT1 MRPS22 ATP6V1E1 ZDHHC5 MOB4 TMEM167A SLC35B1 NDUFA6
SLC25A3 LYRM1 ADAMTSL5 KLHL24 ATP5MG HSDL2 TIMM21 DNAH3 OTUD6B SEC61G MSRB1 UQCR10 CHKB-CPT1B SIRT5 EIF2B5 MRPL46 POLR2M IRF2BP2 MGST3 AK6 SORBS1 MRPS9 RP9 SDHD DPH2
FUNDC2 TOMM40L PKNOX2 MCRIP2 SLC25A4 MTIF2 MRPL15 CCNB1IP1 CUTC LSM5 ATAD1 ALPK3 NMNAT1 OXNAD1 UGP2 FZD7 ACTN2 PACSIN2 SNRPD1 COX16 IMP4 LIAS COX14 NRAP AC013461.1
TMEM126A ATP5F1C SLC4A4 QRSL1 URM1 SMCO1 COMMD3 ACSS1 SNRPE LAMTOR3 MRPS33 TNPO3 LAPTM4B UQCRB ATP5F1E SAR1B LIMD1 MRPL47 GABARAP DPH5 QKI SNAPC5 ZC3H8 KBTBD12 APOBEC2
HAX1 CCSER2 KLHL40 TPPP3 ARV1 EPS15 WDR12 NDUFS6 NDUFAF4 ZNF541 ABTB2 MYL12A TACO1 SRSF7 DNAJC11 APOB IGFBP6 LBP COA3 MCRS1 ARL14EP MRPS18B MRM1 PPP2CA FLRT3
